Organism: Homo sapiens
Source: Enrichr library LINCS L1000 Chem Pert Consensus Sigs
Set type: genes differentially expressed after treatment with a drug or compound
Resource: https://maayanlab.cloud/sigcom-lincs/#/Download

Up-regulated or higher (245):
ACTA2, ACTG2, AEBP1, AHNAK2, ALDH1A3, ALDH5A1, ALOX5, ANXA1, APBA2, ARHGAP6, ASPN, ATF5, ATP6V1D, AZIN1, BASP1, BBOF1, BCL11B, BCLAF1, BRINP3, C1R, C1S, C3, CA10, CA8, CACNB2,
CAST, CD14, CHGB, CHI3L2, CHL1, CHN1, CHPT1, CIAO3, CILP, CKAP4, CLDN8, CLEC11A, CLEC5A, CNN3, CNOT4, COBL, COL10A1, COL11A1, COL15A1, COL5A1, COL5A2, COMP, CRKL, CSAD, CSGALNACT1,
CTSK, CXCL1, CXCL13, CXCL5, CYFIP1, CYP1B1, DCN, DFFB, DLD, DLST, DRC9, ECM2, EDNRA, ELOVL2, ELOVL5, EPHX2, EPYC, ESD, ESRP1, F13A1, F5, FAP, FCGBP, FERMT2, FOXC1,
FUS, FYB1, GABRP, GAL, GALNT2, GAS1, GNAS, GNG4, GOLGA8A, GOLM1, HIRA, HLA-DQA1, HMGCS1, HSD17B6, IFRD2, IGF1, IGFBP5, IKZF1, INHBA, INHBB, IRS2, ISLR, JAK1, KLHL21, KRT13,
KRT23, LAMA4, LAMB1, LCN2, LEF1, LHFPL6, LRRC15, LTF, LUM, MAF, MAFB, MAN1C1, MAP3K5, MAP4K4, MAP7, MARCKS, MCOLN1, MGP, MLXIP, MMP9, MNDA, MNS1, MPO, MPPED2, MRPL15,
MSMB, MSMO1, MUC4, MX1, MXRA5, NAXD, NCKAP1L, NCOA2, NEFH, NEK2, NELL2, NID2, NKX2-2, NLGN4X, NPIPA1, NRN1, NUP50, OGN, OLFML2B, OSR2, PCDH9, PCMTD2, PCOLCE, PCSK1, PDE8B,
PDGFRL, PERP, PHF11, PHKA1, PI3, PIH1D1, PKP1, PLAU, PNMA1, POLR1C, POMZP3, POU4F1, PPP3CA, PRAME, PRKCA, PRRX1, PTGES, PURA, QPCT, RAB25, RAD23B, RAMP1, RARRES1, RCBTB2, RELB,
RHCG, ROBO1, RRAGD, RRS1, RTN1, RUBCNL, RUFY3, RUNX1, S100A7, S100A9, S100P, SATB2, SC5D, SCEL, SCN3A, SCRG1, SDC2, SERPINA3, SERPINB4, SERPINF1, SFRP1, SFRP4, SLC24A3, SLC2A5, SLC35E2B,
SLC35F2, SMAD1, SMARCA1, SNX13, SOD2, SORBS1, SORBS2, SORL1, SPA17, SPARCL1, SPOCK1, SQLE, ST6GALNAC5, STEAP1, SULF1, SUN1, TBC1D1, TFAP2C, TFPI2, TGFBI, THBS4, THY1, TMC5, TMEM135, TMPRSS2,
TMX4, TNC, TRIM29, TRPS1, UBE2E3, UBL3, UFC1, USP18, UST, VEGFA, VPS28, WASHC4, WSB2, XYLT1, ZBED5, ZBTB18, ZDHHC6, ZEB1, ZKSCAN1, ZNF266

Down-regulated or lower (247):
PLEKHM1, COL8A1, DLC1, SLC2A3, F2RL1, RPS4Y1, TMOD3, PAPSS2, BEX1, TEK, PRDX4, ARAP3, RAC2, SHB, MAMLD1, CPB1, TGFB1, DNAJB4, RGS2, PLAC8, NHERF1, CCDC85B, SIK1, IDS, SOX17,
FTL, RPS6KA2, GASK1B, ADGRL2, G6PD, KAZN, FUT8, AK5, ANXA4, CRHBP, KDM5D, DEPP1, APOBEC3G, EXT1, TNIP1, SUPV3L1, HMG20B, SH3BP4, ITGA4, KIAA0930, DNAJB6, PRF1, AMOTL2, KLF2, TLR4,
DMBT1, HMOX1, PDLIM1, GLS, SYNGR3, SFTPD, ENC1, MFAP2, G3BP1, KRT19, PLLP, JUP, BST2, VAMP2, SEMA3G, TOR4A, GNS, SMAD6, GPR137B, IDO1, SELENBP1, APMAP, SFTPB, RBP1, CSRP1,
SCG5, NKG7, COXFA4L2, SLC39A6, ABHD17A, EMX2, ASL, POLR2L, PSMD10, CTSE, AHR, LDB2, CLU, SFTPC, PIP4K2A, NRGN, CCL20, FCHO1, TPGS2, KRT18, ETS2, IFI27, TBC1D9, TPSAB1, PYCARD,
JCAD, NQO1, BCAM, MT2A, GCA, TRPV2, TPSB2, TUFT1, EDN1, CA9, ITPR3, DNAJA3, PLK2, C4BPA, HK2, AKR1C3, NPDC1, ACAA2, CA2, DLK1, SYNGR2, FOLR1, MECOM, EPHX1, ALCAM,
CISH, TNNC1, BMP6, SEZ6L2, SLC3A1, EPN2, SOCS1, SAMSN1, SEL1L3, MT1E, LSM5, SLC2A1, LIMA1, MYRF, SCGB2A1, RELN, CXCL14, LAMP5, NEDD9, P4HA1, LDOC1, ACKR3, SPRY1, NNMT, GPX3,
PPM1B, PLIN2, TYRP1, TM4SF1, FKBP1B, CACYBP, DCK, ZNF217, STX3, SFTPA2, COL4A5, GATA6, ICAM2, IMPA2, BMX, TGFBR2, CAVIN2, RGS4, KLRK1, DDX3Y, RNF8, SCGB1D2, XCL1, LGALS1, WIF1,
GBE1, ATP2A3, TSPAN13, PLSCR3, RNASE1, SST, TUBA4A, STUB1, PTGER2, S100A6, CYB5A, ADIRF, PPP1R3C, SFN, HPGD, CRIM1, FLG, SERPINA1, TOR1A, CA12, SH3BGRL3, STXBP6, FCN3, CBLB, DNASE1L3,
TNNT1, EIF1AY, SLC6A8, SLAMF7, ACSL4, FAM107A, LY6E, PLCB1, TFPI, TPM4, PKP4, IFI30, ANXA5, TFF3, LGALS3BP, FBP1, GZMB, TGFBR3, LEPR, CDC42BPB, LY96, CSF2RB, RBBP8, ARPP19, LYVE1,
STRN3, PLAAT3, CACNA2D2, POLR2I, THBD, HEY1, MT1HL1, MBP, TACSTD2, SLCO2A1, PTGS2, QSOX1, GALNT6, RAB11FIP1, ISYNA1, RYBP, MT1H, ZNF593, PTPRB, RHOB, SNCA, CLEC2B

Set: SD-6-035-A1
